Bahd1 Embryos Stage E16 GSE132579 1
Mus musculus, Enrichr library RNAseq Automatic GEO Signatures Mouse

Study: GSE132579
Set type: genes differentially expressed between conditions of a GEO RNA-seq study

Up-regulated or higher (250):
3830403N18Rik, 5031410I06Rik, A730049H05Rik, Acadsb, Acsm2, Adam32, Adam33, Alas2, Aldh6a1, Alpk2, Angptl3, Anxa11, Apln, Arhgef16, Asb15, Atf7ip2, Atp6v0d2, Axdnd1, BC035947, Bmx, C6, C7, Ca5b, Carnmt1, Cd226,
Cdkn1c, Cep83, Chil3, Chst9, Cimip6, Clcf1, Cldn6, Cldn9, Clhc1, Clk1, Cnbd2, Col24a1, Cops2, Cox16, Cpeb1, Ctcfl, Ctla2a, Cyb5r2, Cyp1b1, Ddx43, Dmc1, Dmtf1l, Dnajb4, Dynlt1-ps1, Dynlt2a2,
Dynlt3, Ect2l, Edn1, Eef1akmt3, Eif3e, Eif4a-ps4, Eif4ebp1, Emc2, Esf1, Fam24a, Fam81b, Fbxl8, Fgf16, G6B, Gcgr, Ggh, Gimap9, Glipr1, Gm10033, Gm10076, Gm10110, Gm10171, Gm10251, Gm10297, Gm10335,
Gm12435, Gm12591, Gm12693, Gm12978, Gm13339, Gm13597, Gm14197, Gm14387, Gm14406, Gm14416, Gm14418, Gm14419, Gm14667, Gm14976, Gm15280, Gm15789, Gm18529, Gm2004, Gm20482, GM20699, Gm21156, Gm21596, Gm21748, GM21860, Gm2810,
Gm28439, Gm28661, Gm37070, Gm37515, Gm42718, Gm43540, Gm45038, Gm4724, Gm5564, Gm6030, Gm6136, Gm6161, Gm6563, Gm7162, Gm7324, Gm7729, Gm8121, Gm8292, Gm8775, Gm8797, Gm8839, Gm8850, Gm9755, Gm9881, Gmnc,
Gpr141b, Gvin2, Gypa, H2-Ob, Hba-x, Hbb-y, Hck, Hmgb1-ps2, Hsd3b6, Hsf4, Ifi208, Ifnlr1, Igip, Il5ra, Itgb3bp, Itm2a, Kansl1l, Klk13, Lars2, Lratd2, Ltf, Lum, Ly6c2, Ly96, Mcoln3,
Med21, Mid1, Mlf1, Morc1, Mpp7, Ms4a2, mt-Atp6, Mx2, Ncmap, Nkapl, Nkx3-1, Nlrp5-ps, Nxt2, Oprd1, Palm3, Pde6a, Phldb3, Pirb, Plagl1, Pmel, Ppp1r36dn, Ppp1r42, Pramel4, Prap1, Prdm1,
Prps2, Prss3b, Prss57, Psg19, Psg25, Psg28, Psmb9, Ptger3, Ptgs2, Rad21l, Rap1a, Rbis, Rbm46, Rbms3, Reg2, Rffl, Rnf212, Rock1, Rpe, Rpl14-ps1, Rpl17-ps9, Rpl23, Rpl39, Rpl39-ps1, Rpl5-ps2,
Rps27, Rpsa-ps2, Rsad2, Rspo4, Runx3, S100a9, S1pr5, Sack1a, Saxo2, Sell, Slc15a2, Slc22a19, Slc25a37, Slc28a3, Slc38a8, Slc4a1, Slc60a2a, Slmap, Smc1b, Smco3, Smim15, Snx31, Snx5, Sp3, Spata31f1a,
Spata31g1, Spta1, Ssr3, Stc2, Stfa2l1, Taf1d, Tap1, Tent5c, Tiparp, Tmem100, Tmem212, Tpt1, Tpte, Trim16, Trpm7, Uchl5, Ugp2, Unc13d, Uqcrb, Uqcrh-ps2, Usp1, Xlr, Yes1, Zfp1003, Zfp968

Down-regulated or lower (250):
Prr12, Ubr4, Diras1, Dscaml1, Tmem222, Midn, St3gal3, Gm45234, Gm42421, Dcakd, Sptbn2, Gon4l, Irx4, Mtcl2, Mllt1, Prr19, Ptms, Pwwp4b, Hcfc1, Pax7, Sbf1, Cdr2l, Prrc2b, Trex1, Sema4b,
Spata2, Gm17045, Mtor, Bahd1, Rps7-ps3, Zfp13, Zfp423, Tubb4a, Supt5, Sgsm2, Gnb3, Gm15710, Mfn2, Ccl3, Ano7, Ap3d1, Zfp341, Tmub2, Ferd3l, Snurf, Gm12918, Ppp2r1a, Faap100, Mob3a, Fasn,
Zfp358, Nabp2, Pom121, Tecr, Mapk8ip3, Iglon5, Pqbp1, Sppl2b, Zmiz1, Aplp1, Atp6v0a1, Bicra, Gm12397, Gpr151, Pax5, Spen, Celsr2, R3hcc1, Gm44790, Hectd4, Agpat1, Samd1, Tomm6, Pcdhga2, Smarca4,
Ambra1, Limk1, Trrap, Srebf2, Fxn, Dvl3, Dnmt1, Zmynd8, Gprin2, Krt73, Pacs1, Gemin4, Ipo4, Nfasc, Pwwp4c, Gm13642, Ulk1, Dpf3, Ttc9b, Tbc1d13, Agrn, Gm5940, Slx4, Rpl13-ps6, Zfp142,
Actb, Clip2, Lef1, Tsc2, Pigt, Zmiz2, Gm20474, Coro1c, Erfl, Gm12928, Triobp, Ubc, Rrp12, Atoh1, Dhcr24, Cpsf1, Gm20683, Barhl1, Mmp28, Ubb-ps, Zbtb12, Acvr2b, Gm14648, Otor, Zc3h3,
Llgl1, Gtpbp1, Wdr6, Msantd1, Mast2, Pisd-ps1, Ddx41, En1, Kif1a, Fads2, Barhl2, Arhgap39, Gm20547, Asic4, Ppp6r2, Ubap2, Mical3, Ints3, Pou4f3, Tmem63b, Mvd, Adgrg1, Cic, Calm3, Madd,
Dlg4, Fam243, Srm, Gm9722, Fbxl18, Lrp1, Zswim8, Acot7, Ak1, Nacad, Zfp989, Carm1, Neurl4, Ptprs, Rrp1, Ppp2r5d, Spata20, Mos, Zfp593os, Trim28, Evx1, Klhdc3, Rusc2, Dbnl, 2810047C21Rik1,
Mamdc4, Grina, Kat2a, Ttyh3, Gm7367, Evx2, Ceacam16, Pacs2, Kdm4b, Rnf220, Sidt2, Nisch, Zfpl1, Gm14746, Zfp282, Cdc5lrt6, Cdc5lrt5, Zfp775, Gm13123, Src, Sptan1, Gm3436, Pabpc1l2a, Crip3, Pnma8b,
Rnf31, Arhgap40, Bcr, R3hdm4, Prrc2a, Mvb12b, Evi5l, Plxna1, Cabin1, Nol6, Lzts1, Apba2, Ergic3, Hgs, Mid1-ps1, Gm10364, Chd5, Atp6v0c, Get3, Bop1, Slc25a22, Eipr1, Ube2v1, Tfap2d, Plxnb1,
Tmem267, Zfp647, Shisa4, Grik5, C1ql4, Gata3os, Wnk2, Gm21981, Gm29216, Gm7645, Csnk2b, Cc2d1a, Coro7, Chd3, Cad, Zc3h4, Stxbp1, Srarp, Ptpn23, Wiz, Dync1h1, Gm7336, Rfng, Ctrl, Dchs1
